Organism: Homo sapiens
Source: Harmonizome dataset LINCS L1000 CMAP Chemical Perturbation Consensus Signatures
Set type: small molecule perturbation
Association: gene-small molecule associations by differential expression of gene following small molecule perturbation
Measurement: gene expression by L1000 assay

Increased expression (4):
- NUDT9 (nudix hydrolase 9)
- SSBP2 (single stranded DNA binding protein 2)
- GSTZ1 (glutathione S-transferase zeta 1)
- MNAT1 (MNAT1 component of CDK activating kinase)

Set: safrole
A member of the class of benzodioxoles that is 1,3-benzodioxole which is substituted by an allyl group at position 5. It is found in several plants, including black pepper, cinnamon and nutmeg, and is present in several essential oils, notably that of sassafras. It has insecticidal properties and has been used as a topical antiseptic. Although not thought to pose a significant carcinogenic risk to humans, findings of weak carcinogenicity in rats have resulted in the banning of its (previously widespread) use in perfumes and soaps, and as a food additive. (Chemical Entities of Biological Interest Ontology, CHEBI_8994)
